Gene list: BRD-K50387473_-666_A375_6.0_h_10.0_um
Species: Homo sapiens
Database: Harmonizome dataset LINCS L1000 CMAP Signatures of Differentially Expressed Genes for Small Molecules
Set type: small molecule perturbation
Association: gene-small molecule associations by differential expression of gene following small molecule perturbation
Measurement: gene expression by L1000 assay

Increased expression (39):
ID2 PRKAR2B PFKFB3 S100A9 TTC3 LTBP1 RGS2 AK1 AGR2 CYBB PPBP PF4 MCL1 RARRES1 LXN GPRC5A BTG2 S100A8 SESN1 MALL C1QA CD163 CD14 CCDC85B NR4A2
SIK1 CD24 IDI1 MAFB NID2 NRGN FAM171A1 CLU FCN1 FCER1G CSF2RB RGS1 NR4A3 DDX3Y

Decreased expression (32):
1060P11.3 BEX1 CD200 CD58 CXCL14 DNAJA3 EGFR ENO1 H4C3 HMG20B HOXA10 IGFBP3 LOC100505650 MOK N4BP2L1 NID1 NRN1 P3H2 PMM2 PRSS23 RNF128 RNH1 RNPS1 SEZ6L2 SLC6A8
SNX10 SPARC TGFBR3 TLCD3A TRIB3 TRIM2 TUBB2A
